# Definite Neuron-Enriched Genes PMID18171944

Organism: Mus musculus
Source: Enrichr library HDSigDB Mouse 2021
Set type: gene signatures collected for Huntington's disease research
Resource: https://www.hdinhd.org/

Genes (310):
Ptchd1, Mlip, Reln, Synpr, Mctp1, Bcl11a, Pcdhac1, Neurod6, Snap25, Ccn3, Gpr22, Mpped1, L1cam, Ppfia2, Rhov, St8sia2, Gpr6, Gda, Syt13, Gad1, Calb2, Sst, Ydjc, Fxyd7, Ttc9,
Slco5a1, Paqr9, Snurf, Scn2b, Prmt8, Efna3, Cdkl4, Elavl2, Syn3, Calb1, Sstr2, Neto1, Sv2b, Prdm8, Celf5, Vstm2a, Cacna1b, Pcdha7, Slc4a10, Cdh8, Napb, Nrg3, Sphkap, Rab15, Cx3cl1,
Slc7a8, Slc6a7, Ark2c, Lgi2, Gpr12, Aak1, Add2, Cbln1, Pacsin1, Ache, Mef2c, Lamp5, Slc17a6, Ankrd34a, Npas4, Icam5, Cemip, Cracdl, Kcnk9, Hs6st2, Syngr3, Prrt2, Fndc9, Epha3, Camk4,
Diras2, Cdhr1, Gfra2, Kcnip4, Grin1, Tbr1, Ddn, Caln1, Rasgrf2, Cnksr2, Krt12, Cyp4x1, Mal2, Slc10a4, Gjd2, C1qtnf4, Cep170b, Satb2, Pak6, Atp1a3, Ldb2, Hpcal4, Coro1a, Fgf12, Lpl,
Myt1l, Lypd6b, Cdkl2, Pcdha6, Tmsb10, Pcp4, Mtus2, Ntng1, Chgb, Pcdha11, Elavl4, Sostdc1, Ryr2, Ttr, Cntnap4, Gabra5, Adcy1, Itpka, Ccbe1, Hs3st4, Nell1, Bcl11b, Slc12a5, Isl1, Nwd2,
Plcxd3, Sema3c, Erc2, Phf24, Snrpn, Nsg2, Necab1, Olfm1, Cdk5r1, Rbfox3, Trhde, Kcnq2, Cdh9, Ntf3, Fhod3, Fabp3, Penk, Pfkp, Apba3, Dpp10, Sla, Pcdha9, Trhr, Actl6b, Tenm2,
Rasl10a, Egr3, Kcna4, Pcdha1, Scn2a, Asph, Vsnl1, Olfm3, Matk, Scn3a, Nxph2, Pgm2l1, Syt1, Epha7, Kcnf1, Slc6a17, Ube2ql1, Htr1b, Camta1, Calca, Dmtn, Plppr4, St8sia4, Celf6, Grm7,
Sult4a1, Htr2c, Serpini1, Lmo3, Met, Smim17, Vgf, Sertad4, Ica1l, Rassf5, Scn3b, Cxadr, Unc5d, Bhlhe22, Clstn2, Cplx1, Grp, Nefm, Fkbp1b, Col19a1, Nptxr, Kcnab1, Tbc1d30, Cbln4, Stx1a,
Gabra1, Stmn2, Atp2b3, Grb10, Kcnc2, Kcns2, Dync1i1, Snhg11, Spock1, Dgkg, Hecw1, Tmem130, Trank1, Pcsk2, Kcnq5, Adcy7, Cck, Pcdha3, Kcnv1, Ablim3, Camkv, Slc8a1, Celf4, Rasgrf1, Eno2,
Ipcef1, Clstn3, Camk2b, Ptprk, Arpp21, Cyb561, Pcdha10, Nefl, Lin7b, Nrip3, Slc7a14, Gpr88, Syt4, Unc13a, Prkcg, Scg2, Vwc2l, Pcdhac2, Syp, Glra2, Cdc42, Caly, Gabrb3, Arfgef3, Snca,
Scn1a, Rab3c, Crh, Sema3a, Prkar1b, Crmp1, Cers6, Pnma2, Nptx1, Syt16, Npr3, Hs3st5, Septin6, Hs3st2, Myo5b, Rspo2, Gng2, Bend6, Enc1, Lmo7, Nrxn3, Runx1t1, Cacna2d3, Hpca, Pcdha5,
Rasgef1a, Kalrn, Cxcl12, Nap1l2, Galntl6, Slc2a3, Slc32a1, Pcdha8, Rgs4, Tlcd3b, Nexmif, Neurod1, Pde10a, Ly6h, Pcdha4b, Rbfox1, Syn2, Meg3, Gabrg2, Doc2a, Pcdha2, Nts, Nrgn, Tubb3, Vip,
Tmod3, Ramp3, Fgf9, Cdk5r2, Cpne4, Foxp1, Slc6a15, Akap5, Gap43, Cckbr

Study: PMID:18171944
